Organism: Homo sapiens
Source: Enrichr library LINCS L1000 Chem Pert
Set type: genes differentially expressed after treatment with a drug or compound
Resource: https://clue.io/

Up-regulated or higher (50):
MEIS3P1, ISL1, NPHP4, ENDOU, MARS1, FAM234B, TERF2IP, CHRNG, DLEC1, IL13RA1, ARID1A, TM4SF1, JPT2, DKFZP434A062, SHTN1, ANKRA2, UBR7, IDUA, NR1H2, OR10J1, CCDC30, HMBS, CCND2, THAP12, CD36,
TBX10, MTMR7, FSD1, NPAS2, WASHC3, MAP2K2, SKP1, PNLIPRP2, SYNRG, ATN1, BAG3, ITGA2, ZKSCAN4, BAX, HTR5A, AOAH, DHRS12, ALCAM, NBR1, ITGB1BP1, BRD3OS, NCR3, GBE1, TAF4, DGCR6L

Down-regulated or lower (25):
CDKN1C, AK2, NIPSNAP1, SLC22A1, PGRMC1, CLDN7, LYRM1, RNASEH2A, ALDH6A1, ATF4, DICER1, SSTR3, XBP1, ACKR4, CDHR1, GDI2, DDR1, PLXNA1, B3GALT1, TMEM267, CLN5, BATF, KRT84, DSP, ELK4

Set: CPC009 A549 6H-BRD-K14939371-10.0
